LJP006 A375 24H-CGP-60474-0.37
Homo sapiens, Enrichr library LINCS L1000 Chem Pert

Set type: genes differentially expressed after treatment with a drug or compound
Resource: https://clue.io/

Up-regulated or higher (144):
- ACKR3 (atypical chemokine receptor 3)
- ADA2 (adenosine deaminase 2)
- ADH1B (alcohol dehydrogenase 1B (class I), beta polypeptide)
- ADIPOQ (adiponectin, C1Q and collagen domain containing)
- ADIRF (adipogenesis regulatory factor)
- AKAP8L (A-kinase anchoring protein 8 like)
- AKR1C1 (aldo-keto reductase family 1 member C1)
- AKR1C2 (aldo-keto reductase family 1 member C2)
- ALDH5A1 (aldehyde dehydrogenase 5 family member A1)
- AOX1 (aldehyde oxidase 1)
- APLP2 (amyloid beta precursor like protein 2)
- AQP1 (aquaporin 1 (Colton blood group))
- ASPN (asporin)
- ATF3 (activating transcription factor 3)
- BTG2 (BTG anti-proliferation factor 2)
- C1orf115 (chromosome 1 open reading frame 115)
- C2CD2 (C2 calcium dependent domain containing 2)
- C3 (complement C3)
- C7 (complement C7)
- CALR (calreticulin)
- CCL5 (C-C motif chemokine ligand 5)
- CCL8 (C-C motif chemokine ligand 8)
- CCN1 (cellular communication network factor 1)
- CD93 (CD93 molecule)
- CDKN1C (cyclin dependent kinase inhibitor 1C)
- CES1 (carboxylesterase 1)
- CFD (complement factor D)
- CFH (complement factor H)
- CILP (cartilage intermediate layer protein)
- CLEC7A (C-type lectin domain containing 7A)
- CLU (clusterin)
- COL5A2 (collagen type V alpha 2 chain)
- COL6A1 (collagen type VI alpha 1 chain)
- COL6A2 (collagen type VI alpha 2 chain)
- COL6A3 (collagen type VI alpha 3 chain)
- CTSO (cathepsin O)
- CTSS (cathepsin S)
- CTSZ (cathepsin Z)
- CTTN (cortactin)
- CXCL10 (C-X-C motif chemokine ligand 10)
- CXCL12 (C-X-C motif chemokine ligand 12)
- CXCL13 (C-X-C motif chemokine ligand 13)
- CXCL9 (C-X-C motif chemokine ligand 9)
- CXCR4 (C-X-C motif chemokine receptor 4)
- DEPP1 (DEPP autophagy regulator 1)
- DUSP1 (dual specificity phosphatase 1)
- DYNC1I1 (dynein cytoplasmic 1 intermediate chain 1)
- EGR1 (early growth response 1)
- EGR3 (early growth response 3)
- EIF5A (eukaryotic translation initiation factor 5A)
- EPAS1 (endothelial PAS domain protein 1)
- EPHX1 (epoxide hydrolase 1)
- F13A1 (coagulation factor XIII A chain)
- FABP4 (fatty acid binding protein 4)
- FLT1 (fms related receptor tyrosine kinase 1)
- FMO2 (flavin containing dimethylaniline monoxygenase 2)
- FOS (Fos proto-oncogene, AP-1 transcription factor subunit)
- FOSB (FosB proto-oncogene, AP-1 transcription factor subunit)
- FOXF1 (forkhead box F1)
- FYB1 (FYN binding protein 1)
- G0S2 (G0/G1 switch 2)
- GADD45B (growth arrest and DNA damage inducible beta)
- GATA2 (GATA binding protein 2)
- GATM (glycine amidinotransferase)
- GHR (growth hormone receptor)
- GPM6A (glycoprotein M6A)
- GPX3 (glutathione peroxidase 3)
- GUSBP3 (GUSB pseudogene 3)
- H1-2 (H1.2 linker histone, cluster member)
- HEXA (hexosaminidase subunit alpha)
- HLA-DQA1 (major histocompatibility complex, class II, DQ alpha 1)
- HMGN5 (high mobility group nucleosome binding domain 5)
- ICAM3 (intercellular adhesion molecule 3)
- ID1 (inhibitor of DNA binding 1)
- IDO1 (indoleamine 2,3-dioxygenase 1)
- IER3 (immediate early response 3)
- IFITM1 (interferon induced transmembrane protein 1)
- IGF1 (insulin like growth factor 1)
- IKZF1 (IKAROS family zinc finger 1)
- IL7R (interleukin 7 receptor)
- ITM2A (integral membrane protein 2A)
- JUN (Jun proto-oncogene, AP-1 transcription factor subunit)
- JUNB (JunB proto-oncogene, AP-1 transcription factor subunit)
- LAMP3 (lysosome associated membrane protein 3)
- LAMP5 (lysosome associated membrane protein 5)
- LDB2 (LIM domain binding 2)
- LGALS2 (galectin 2)
- LRRC17 (leucine rich repeat containing 17)
- LTBP1 (latent transforming growth factor beta binding protein 1)
- LYN (LYN proto-oncogene, Src family tyrosine kinase)
- MDFIC (MyoD family inhibitor domain containing)
- MMP1 (matrix metallopeptidase 1)
- MTARC2 (mitochondrial amidoxime reducing component 2)
- NAT8 (N-acetyltransferase 8 (putative))
- NMU (neuromedin U)
- NR4A1 (nuclear receptor subfamily 4 group A member 1)
- NR4A2 (nuclear receptor subfamily 4 group A member 2)
- NTS (neurotensin)
- NUPR1 (nuclear protein 1, transcriptional regulator)
- P4HTM (prolyl 4-hydroxylase, transmembrane)
- PBLD (phenazine biosynthesis like protein domain containing)
- PCK1 (phosphoenolpyruvate carboxykinase 1)
- PDE2A (phosphodiesterase 2A)
- PECAM1 (platelet and endothelial cell adhesion molecule 1)
- PLA2G2A (phospholipase A2 group IIA)
- PLCB3 (phospholipase C beta 3)
- PLIN1 (perilipin 1)
- PLPPR4 (phospholipid phosphatase related 4)
- PLVAP (plasmalemma vesicle associated protein)
- POLR2E (RNA polymerase II, I and III subunit E)
- PRKAR2B (protein kinase cAMP-dependent type II regulatory subunit beta)
- PRSS21 (serine protease 21)
- PSPH (phosphoserine phosphatase)
- PTPRC (protein tyrosine phosphatase receptor type C)
- RARRES2 (retinoic acid receptor responder 2)
- RBP1 (retinol binding protein 1)
- RBP4 (retinol binding protein 4)
- RGS1 (regulator of G protein signaling 1)
- RGS5 (regulator of G protein signaling 5)
- RND3 (Rho family GTPase 3)
- SAT1 (spermidine/spermine N1-acetyltransferase 1)
- SERPINA5 (serpin family A member 5)
- SERPINF1 (serpin family F member 1)
- SLC37A4 (solute carrier family 37 member 4)
- SLCO3A1 (solute carrier organic anion transporter family member 3A1)
- SLIT2 (slit guidance ligand 2)
- SNX10 (sorting nexin 10)
- SOCS3 (suppressor of cytokine signaling 3)
- SPINT2 (serine peptidase inhibitor, Kunitz type 2)
- STC1 (stanniocalcin 1)
- SYNE2 (spectrin repeat containing nuclear envelope protein 2)
- TEK (TEK receptor tyrosine kinase)
- TFDP2 (transcription factor Dp-2)
- TFPI2 (tissue factor pathway inhibitor 2)
- THY1 (Thy-1 cell surface antigen)
- TPMT (thiopurine S-methyltransferase)
- TRD (T cell receptor delta locus)
- TRH (thyrotropin releasing hormone)
- TSPAN13 (tetraspanin 13)
- TSPAN7 (tetraspanin 7)
- TTC3 (tetratricopeptide repeat domain 3)
- VAV3 (vav guanine nucleotide exchange factor 3)
- VWF (von Willebrand factor)
- ZFP36 (ZFP36 zinc finger CCCH-type)

Down-regulated or lower (100):
ARF6 ARHGEF2 ASXL2 ATP1B1 AURKA BAG3 BTG1 CANT1 CASP7 CCNA2 CDC20 CDC25A CDC25B CDC42EP4 CDK7 CEACAM5 CEACAM6 CEBPZ CSTF1 CXCL1 DICER1 DNAJA1 DNTTIP2 EED EHF
EIF4E FBL FCGBP GRWD1 H2AX HOPX HPGD HSPA8 HSPH1 IDI1 IFI16 IRS2 JMJD6 KEAP1 KPNA2 KRT14 KRT6B LAMTOR3 MAPK6 MARCKS MED17 METTL3 NFATC3 NGDN NOC3L
NOL11 NOP16 NOP56 NRIP1 NUP62 PCNA PDS5A PEG10 PNN POLE2 PRP4K PRUNE2 PUM1 RAPGEF2 RASA1 RBM39 RNPS1 RPL36AL RRS1 S100A7 S100P SERPINB5 SETD5 SLC5A3 SLC6A14
SPINK1 SPRY2 SUV39H1 TAF5 TBC1D4 TCN1 TIMM9 TLE1 TM4SF1 TMEM97 TMX4 TOMM70 TRAPPC3 TRIM29 TUBB3 TUBB4B TXLNA UMPS USP1 UTP3 VGLL4 WSB1 YTHDF1 ZBED5 ZCCHC8
